LJP005 HA1E 24H-geldanamycin-3.33
Homo sapiens, Enrichr library LINCS L1000 Chem Pert

Set type: genes differentially expressed after treatment with a drug or compound
Resource: https://clue.io/

Up-regulated or higher (130):
- TBC1D8 (TBC1 domain family member 8)
- UTP14C (UTP14C small subunit processome component)
- HSP90B1 (heat shock protein 90 beta family member 1)
- GFPT1 (glutamine--fructose-6-phosphate transaminase 1)
- STON1 (stonin 1)
- FHL1 (four and a half LIM domains 1)
- C4BPA (complement component 4 binding protein alpha)
- KIF2C (kinesin family member 2C)
- MBNL2 (muscleblind like splicing regulator 2)
- TESC (tescalcin)
- NISCH (nischarin)
- PCDH17 (protocadherin 17)
- MTUS1 (microtubule associated scaffold protein 1)
- TMT1A (thiol methyltransferase 1A)
- EFEMP1 (EGF-like fibulin extracellular matrix protein 1)
- HPGD (15-hydroxyprostaglandin dehydrogenase)
- LITAF (lipopolysaccharide induced TNF factor)
- KIF11 (kinesin family member 11)
- C14orf132 (chromosome 14 open reading frame 132)
- SLC2A3 (solute carrier family 2 member 3)
- HSD17B11 (hydroxysteroid 17-beta dehydrogenase 11)
- PIK3R3 (phosphoinositide-3-kinase regulatory subunit 3)
- TPBG (trophoblast glycoprotein)
- INSR (insulin receptor)
- PTOV1 (PTOV1 extended AT-hook containing adaptor protein)
- PCP4 (Purkinje cell protein 4)
- AXIN1 (axin 1)
- CAPN6 (calpain 6)
- N4BP2L1 (NEDD4 binding protein 2 like 1)
- DDIT4 (DNA damage inducible transcript 4)
- PPM1H (protein phosphatase, Mg2+/Mn2+ dependent 1H)
- STK24 (serine/threonine kinase 24)
- SPARCL1 (SPARC like 1)
- COL21A1 (collagen type XXI alpha 1 chain)
- GNE (glucosamine (UDP-N-acetyl)-2-epimerase/N-acetylmannosamine kinase)
- FXR1 (FMR1 autosomal homolog 1)
- HBB (hemoglobin subunit beta)
- HMGB2 (high mobility group box 2)
- GOLGB1 (golgin B1)
- COBL (cordon-bleu WH2 repeat protein)
- TNNT1 (troponin T1, slow skeletal type)
- TSPYL5 (TSPY like 5)
- S100A8 (S100 calcium binding protein A8)
- RGS2 (regulator of G protein signaling 2)
- PTK2B (protein tyrosine kinase 2 beta)
- GLUL (glutamate-ammonia ligase)
- TXNIP (thioredoxin interacting protein)
- FGFR2 (fibroblast growth factor receptor 2)
- CEBPD (CCAAT enhancer binding protein delta)
- SLC6A14 (solute carrier family 6 member 14)
- HECA (HECA ribonucleoprotein granule regulator)
- GPM6B (glycoprotein M6B)
- MXI1 (MAX interactor 1, dimerization protein)
- TOB1 (transducer of ERBB2, 1)
- ATF5 (activating transcription factor 5)
- SRGN (serglycin)
- CEBPA (CCAAT enhancer binding protein alpha)
- HSPH1 (heat shock protein family H (Hsp110) member 1)
- HLA-DRA (major histocompatibility complex, class II, DR alpha)
- ANKRD36B (ankyrin repeat domain 36B)
- HSPA1A (heat shock protein family A (Hsp70) member 1A)
- FMO3 (flavin containing dimethylaniline monoxygenase 3)
- MYH10 (myosin heavy chain 10)
- FAM117A (family with sequence similarity 117 member A)
- CRISP3 (cysteine rich secretory protein 3)
- FRY (FRY microtubule binding protein)
- CEP57 (centrosomal protein 57)
- LTF (lactotransferrin)
- ELANE (elastase, neutrophil expressed)
- ECHDC2 (enoyl-CoA hydratase domain containing 2)
- TMC5 (transmembrane channel like 5)
- PFDN5 (prefoldin subunit 5)
- HLA-DPA1 (major histocompatibility complex, class II, DP alpha 1)
- CITED2 (Cbp/p300 interacting transactivator with ED-rich tail 2)
- CCNG1 (cyclin G1)
- RAP1GAP (RAP1 GTPase activating protein)
- PPL (periplakin)
- ASS1 (argininosuccinate synthase 1)
- WFDC1 (WAP four-disulfide core domain 1)
- WFS1 (wolframin ER transmembrane glycoprotein)
- BRD8 (bromodomain containing 8)
- EPAS1 (endothelial PAS domain protein 1)
- GDPD5 (glycerophosphodiester phosphodiesterase domain containing 5)
- NNT (nicotinamide nucleotide transhydrogenase)
- YKT6 (YKT6 vesicular SNARE protein)
- AURKA (aurora kinase A)
- ADIRF (adipogenesis regulatory factor)
- EIF4B (eukaryotic translation initiation factor 4B)
- PDXDC1 (pyridoxal dependent decarboxylase domain containing 1)
- SLC2A10 (solute carrier family 2 member 10)
- PLAAT3 (phospholipase A and acyltransferase 3)
- CCNG2 (cyclin G2)
- GAS1 (growth arrest specific 1)
- STOM (stomatin)
- CHI3L1 (chitinase 3 like 1)
- AGAP1 (ArfGAP with GTPase domain, ankyrin repeat and PH domain 1)
- CCDC28A (coiled-coil domain containing 28A)
- SLPI (secretory leukocyte peptidase inhibitor)
- TBC1D15 (TBC1 domain family member 15)
- SLC38A2 (solute carrier family 38 member 2)
- BCL6 (BCL6 transcription repressor)
- MAOA (monoamine oxidase A)
- IFIH1 (interferon induced with helicase C domain 1)
- FZD5 (frizzled class receptor 5)
- A2M (alpha-2-macroglobulin)
- DPP4 (dipeptidyl peptidase 4)
- EPHX1 (epoxide hydrolase 1)
- NFKBIB (NFKB inhibitor beta)
- RALBP1 (ralA binding protein 1)
- SFTPA2 (surfactant protein A2)
- CAST (calpastatin)
- LYZ (lysozyme)
- NEDD4L (NEDD4 like E3 ubiquitin protein ligase)
- CANX (calnexin)
- COBLL1 (cordon-bleu WH2 repeat protein like 1)
- MAOB (monoamine oxidase B)
- LETMD1 (LETM1 domain containing 1)
- B3GNT1
- HSPD1 (heat shock protein family D (Hsp60) member 1)
- COL3A1 (collagen type III alpha 1 chain)
- NOP53 (NOP53 ribosome biogenesis factor)
- PBX1 (PBX homeobox 1)
- ANKS1A (ankyrin repeat and sterile alpha motif domain containing 1A)
- TMSB15A (thymosin beta 15A)
- ASPM (assembly factor for spindle microtubules)
- CEACAM1 (CEA cell adhesion molecule 1)
- C1orf54 (chromosome 1 open reading frame 54)
- RCN1 (reticulocalbin 1)
- SPR (sepiapterin reductase)
- ARL6IP1 (ARL6 interacting reticulophagy regulator 1)

Down-regulated or lower (148):
- DSP (desmoplakin)
- TGFBI (transforming growth factor beta induced)
- EMG1 (EMG1 N1-specific pseudouridine methyltransferase)
- ADAM12 (ADAM metallopeptidase domain 12)
- SPHK1 (sphingosine kinase 1)
- PUS7 (pseudouridine synthase 7)
- TXNDC9 (thioredoxin domain containing 9)
- CCN2 (cellular communication network factor 2)
- IL32 (interleukin 32)
- KLF4 (KLF transcription factor 4)
- AGA (aspartylglucosaminidase)
- MARCKS (myristoylated alanine rich protein kinase C substrate)
- TGFA (transforming growth factor alpha)
- NFKBIA (NFKB inhibitor alpha)
- TIMM13 (translocase of inner mitochondrial membrane 13)
- COL6A2 (collagen type VI alpha 2 chain)
- MTERF3 (mitochondrial transcription termination factor 3)
- AMDHD2 (amidohydrolase domain containing 2)
- BNIP3 (BCL2 interacting protein 3)
- ALDH1A3 (aldehyde dehydrogenase 1 family member A3)
- TNFAIP2 (TNF alpha induced protein 2)
- MARCKSL1 (MARCKS like 1)
- BHLHE40 (basic helix-loop-helix family member e40)
- THBS1 (thrombospondin 1)
- PTX3 (pentraxin 3)
- DPYSL3 (dihydropyrimidinase like 3)
- TNC (tenascin C)
- POP5 (POP5 ribonuclease P/MRP subunit)
- KHDRBS3 (KH RNA binding domain containing, signal transduction associated 3)
- TIMM8B (translocase of inner mitochondrial membrane 8 homolog B)
- SMURF2 (SMAD specific E3 ubiquitin protein ligase 2)
- INSIG1 (insulin induced gene 1)
- GRB10 (growth factor receptor bound protein 10)
- PLAT (plasminogen activator, tissue type)
- SFN (stratifin)
- CXCL8 (C-X-C motif chemokine ligand 8)
- FBN1 (fibrillin 1)
- CCL2 (C-C motif chemokine ligand 2)
- GFPT2 (glutamine--fructose-6-phosphate transaminase 2)
- LMCD1 (LIM and cysteine rich domains 1)
- NKX3-1 (NK3 homeobox 1)
- ID1 (inhibitor of DNA binding 1)
- PEA15 (proliferation and apoptosis adaptor protein 15)
- PRMT3 (protein arginine methyltransferase 3)
- PLAU (plasminogen activator, urokinase)
- FOSL1 (FOS like 1, AP-1 transcription factor subunit)
- COL1A1 (collagen type I alpha 1 chain)
- SERPINE1 (serpin family E member 1)
- CDH2 (cadherin 2)
- DLX2 (distal-less homeobox 2)
- EGR3 (early growth response 3)
- HMGCS2 (3-hydroxy-3-methylglutaryl-CoA synthase 2)
- FZD7 (frizzled class receptor 7)
- EPHB2 (EPH receptor B2)
- MAP1B (microtubule associated protein 1B)
- MYC (MYC proto-oncogene, bHLH transcription factor)
- PHLDA1 (pleckstrin homology like domain family A member 1)
- KLF6 (KLF transcription factor 6)
- PDGFC (platelet derived growth factor C)
- LOXL1 (lysyl oxidase like 1)
- ATP5MC1 (ATP synthase membrane subunit c locus 1)
- SEMA3C (semaphorin 3C)
- MVP (major vault protein)
- COMP (cartilage oligomeric matrix protein)
- JAG1 (jagged canonical Notch ligand 1)
- MMP2 (matrix metallopeptidase 2)
- TAX1BP3 (Tax1 binding protein 3)
- AK4 (adenylate kinase 4)
- COL10A1 (collagen type X alpha 1 chain)
- EMP1 (epithelial membrane protein 1)
- RHOC (ras homolog family member C)
- CALML5 (calmodulin like 5)
- IKBKE (inhibitor of nuclear factor kappa B kinase subunit epsilon)
- CCDC86 (coiled-coil domain containing 86)
- NAMPT (nicotinamide phosphoribosyltransferase)
- SOX4 (SRY-box transcription factor 4)
- SERPINE2 (serpin family E member 2)
- AXL (AXL receptor tyrosine kinase)
- VCAN (versican)
- AMMECR1 (AMMECR nuclear protein 1)
- PDAP1 (PDGFA associated protein 1)
- EPHA2 (EPH receptor A2)
- POLD4 (DNA polymerase delta 4, accessory subunit)
- EGR1 (early growth response 1)
- RBP1 (retinol binding protein 1)
- ADGRG1 (adhesion G protein-coupled receptor G1)
- BIRC2 (baculoviral IAP repeat containing 2)
- ELK3 (ETS transcription factor ELK3)
- NEFL (neurofilament light chain)
- RAB32 (RAB32, member RAS oncogene family)
- COPS7A (COP9 signalosome subunit 7A)
- KRT6A (keratin 6A)
- STK17A (serine/threonine kinase 17a)
- JUN (Jun proto-oncogene, AP-1 transcription factor subunit)
- DUSP7 (dual specificity phosphatase 7)
- NRG1 (neuregulin 1)
- HMGCS1 (3-hydroxy-3-methylglutaryl-CoA synthase 1)
- HBEGF (heparin binding EGF like growth factor)
- MCL1 (MCL1 apoptosis regulator, BCL2 family member)
- CXCL14 (C-X-C motif chemokine ligand 14)
- IER2 (immediate early response 2)
- HES1 (hes family bHLH transcription factor 1)
- CYP1B1 (cytochrome P450 family 1 subfamily B member 1)
- SOX9 (SRY-box transcription factor 9)
- QPCT (glutaminyl-peptide cyclotransferase)
- SATB2 (SATB homeobox 2)
- MRPL24 (mitochondrial ribosomal protein L24)
- KLF10 (KLF transcription factor 10)
- LIF (LIF interleukin 6 family cytokine)
- S100A2 (S100 calcium binding protein A2)
- PLAUR (plasminogen activator, urokinase receptor)
- INHBA (inhibin subunit beta A)
- PTHLH (parathyroid hormone like hormone)
- KRT6B (keratin 6B)
- ADM (adrenomedullin)
- ITGAV (integrin subunit alpha V)
- TM4SF1 (transmembrane 4 L six family member 1)
- TUBB2A (tubulin beta 2A class IIa)
- RELB (RELB proto-oncogene, NF-kB subunit)
- C3 (complement C3)
- PHLDA2 (pleckstrin homology like domain family A member 2)
- TAGLN2 (transgelin 2)
- NEDD4 (NEDD4 E3 ubiquitin protein ligase)
- MAP7 (microtubule associated protein 7)
- TNFRSF12A (TNF receptor superfamily member 12A)
- IGFBP3 (insulin like growth factor binding protein 3)
- AMIGO2 (adhesion molecule with Ig like domain 2)
- FAM216A (family with sequence similarity 216 member A)
- LOX (lysyl oxidase)
- FABP7 (fatty acid binding protein 7)
- LAPTM4B (lysosomal protein transmembrane 4 beta)
- IER3 (immediate early response 3)
- SPRY4 (sprouty RTK signaling antagonist 4)
- RFTN1 (raftlin, lipid raft linker 1)
- ARPC1B (actin related protein 2/3 complex subunit 1B)
- ARHGEF40 (Rho guanine nucleotide exchange factor 40)
- PMEPA1 (prostate transmembrane protein, androgen induced 1)
- RUBCNL (rubicon like autophagy enhancer)
- MOK (MOK protein kinase)
- PPIF (peptidylprolyl isomerase F)
- ENO1 (enolase 1)
- FOSB (FosB proto-oncogene, AP-1 transcription factor subunit)
- ACLY (ATP citrate lyase)
- SNAI2 (snail family transcriptional repressor 2)
- DUSP5 (dual specificity phosphatase 5)
- EDN1 (endothelin 1)
- RUNX1 (RUNX family transcription factor 1)
- DUSP10 (dual specificity phosphatase 10)
